CPC014 A375 6H-BRD-K50140147-10.0
Homo sapiens, Enrichr library LINCS L1000 Chem Pert

Set type: genes differentially expressed after treatment with a drug or compound
Resource: https://clue.io/

Up-regulated or higher (67):
ADCY3 ALDH9A1 ALDOA ALOX5AP ANKRA2 AP1S1 APRT ARSD ATP1B1 ATP2A3 AUP1 AVP BCKDK CACNA1G CAPN9 CBX4 CCND2 CDC14B CERS4 CLEC1B CLU CMAS CORO1C CPLX2 CYP1A2
CYP2E1 DEFB1 DNAJC24 DNMT1 EHD2 EI24 ENSA EPS15 ERG28 HAVCR1 HSPA13 HUNK HUS1 ITCH KAT8 KCND3 KIAA0509 KLHL26 LGI1 LHCGR MARS1 NOTCH1 NQO2 NR3C1 NRTN
NRXN2 OR10J1 OR7C1 P2RY2 P4HA2 PGGT1B PKLR POU5F1P4 PTBP2 PTPN13 REG1CP SFRP1 TBC1D1 TG TLCD3A TXNRD1 WWOX

Down-regulated or lower (67):
ABHD5 ACSBG1 ADCY2 AKT1 ALDOB AMPD2 AP1M2 ARHGAP25 ARNT ARNT2 ASMTL ATP6V1D BCAT1 CA4 CACNB1 CALM1 CALU CAPN10 CARMIL1 CASK CCL5 CCND2 CCNF CD47 CDKN2D
CELA2B CENPS CFLAR CLEC7A CNOT7 CPS1-IT1 CUL9 DAG1 DOCK6 EHMT1 EXT2 FER FGF5 HCN2 HDAC6 HFE HLA-DMA HSPH1 HTT IL1B LINC01565 MELK NRAS NUP62 OXSM
PHKG2 PIGB POP4 PTPN1 PUM2 RALGDS RMC1 RUVBL1 SH3BP5 SMNDC1 ZNF586 ZSCAN2 ZSCAN5A ZSWIM1 ZWILCH ZWINT ZXDB
